Set: succinic-anhydride
Species: Homo sapiens
Database: Harmonizome dataset LINCS L1000 CMAP Chemical Perturbation Consensus Signatures
Set type: small molecule perturbation
Association: gene-small molecule associations by differential expression of gene following small molecule perturbation
Measurement: gene expression by L1000 assay

Decreased expression (1):
- CASP7 (caspase 7)
